CPC006 SW620 6H-niclosamide-10.0
Homo sapiens, Enrichr library LINCS L1000 Chem Pert

Set type: genes differentially expressed after treatment with a drug or compound
Resource: https://clue.io/

Up-regulated or higher (76):
- ACSBG1 (acyl-CoA synthetase bubblegum family member 1)
- ADAM11 (ADAM metallopeptidase domain 11)
- ADCY2 (adenylate cyclase 2)
- ADD3 (adducin 3)
- ADH5 (alcohol dehydrogenase 5 (class III), chi polypeptide)
- ADIPOR1 (adiponectin receptor 1)
- AGK (acylglycerol kinase)
- AK2 (adenylate kinase 2)
- ANGPTL2 (angiopoietin like 2)
- ARID4B (AT-rich interaction domain 4B)
- ASAP3 (ArfGAP with SH3 domain, ankyrin repeat and PH domain 3)
- ASMT (acetylserotonin O-methyltransferase)
- ASRGL1 (asparaginase and isoaspartyl peptidase 1)
- ATP2B3 (ATPase plasma membrane Ca2+ transporting 3)
- BAP1 (BRCA1 associated deubiquitinase 1)
- BCLAF1 (BCL2 associated transcription factor 1)
- C1orf54 (chromosome 1 open reading frame 54)
- C5 (complement C5)
- CCDC81 (coiled-coil domain containing 81)
- CCKBR (cholecystokinin B receptor)
- CCL25 (C-C motif chemokine ligand 25)
- CCR9 (C-C motif chemokine receptor 9)
- CD44 (CD44 molecule (IN blood group))
- CDADC1 (cytidine and dCMP deaminase domain containing 1)
- CDH3 (cadherin 3)
- CLN8 (CLN8 transmembrane ER and ERGIC protein)
- CMAS (cytidine monophosphate N-acetylneuraminic acid synthetase)
- COL1A1 (collagen type I alpha 1 chain)
- COL8A2 (collagen type VIII alpha 2 chain)
- COPZ2 (coat protein complex I subunit zeta 2)
- CPNE6 (copine 6)
- CPT1A (carnitine palmitoyltransferase 1A)
- CRTC1 (CREB regulated transcription coactivator 1)
- CYSLTR2 (cysteinyl leukotriene receptor 2)
- DCAF10 (DDB1 and CUL4 associated factor 10)
- DMAC2 (distal membrane arm assembly component 2)
- DNAJC9 (DnaJ heat shock protein family (Hsp40) member C9)
- DPT (dermatopontin)
- DUT (deoxyuridine triphosphatase)
- EGFR (epidermal growth factor receptor)
- EHD2 (EH domain containing 2)
- EI24 (EI24 autophagy associated transmembrane protein)
- EPOR (erythropoietin receptor)
- FAM149B1 (family with sequence similarity 149 member B1)
- GCFC2 (GC-rich sequence DNA-binding factor 2)
- GRID2 (glutamate ionotropic receptor delta type subunit 2)
- HCFC2 (host cell factor C2)
- HLTF (helicase like transcription factor)
- HNF4G (hepatocyte nuclear factor 4 gamma)
- HOMER2 (homer scaffold protein 2)
- HSD17B11 (hydroxysteroid 17-beta dehydrogenase 11)
- ICOS (inducible T cell costimulator)
- INHBE (inhibin subunit beta E)
- JPT2 (Jupiter microtubule associated homolog 2)
- LAP3 (leucine aminopeptidase 3)
- MAIP1 (matrix AAA peptidase interacting protein 1)
- MNAT1 (MNAT1 component of CDK activating kinase)
- MVB12B (multivesicular body subunit 12B)
- NALF1 (NALCN channel auxiliary factor 1)
- NAXD (NAD(P)HX dehydratase)
- ODR4 (odr-4 GPCR localization factor homolog)
- P4HA2 (prolyl 4-hydroxylase subunit alpha 2)
- PKP3 (plakophilin 3)
- PWP1 (PWP1 homolog, endonuclein)
- RAD50 (RAD50 double strand break repair protein)
- REG1CP (regenerating family member 1 gamma, pseudogene)
- SH3BP5 (SH3 domain binding protein 5)
- SLC27A3 (solute carrier family 27 member 3)
- SMC1A (structural maintenance of chromosomes 1A)
- TAF1A (TATA-box binding protein associated factor, RNA polymerase I subunit A)
- TBC1D13 (TBC1 domain family member 13)
- TCERG1 (transcription elongation regulator 1)
- UBQLN2 (ubiquilin 2)
- UTP14A (UTP14A small subunit processome component)
- UTP25 (UTP25 small subunit processome component)
- YME1L1 (YME1 like 1 ATPase)

Down-regulated or lower (35):
NPAS2 SPDL1 COPB2 TLE1 H2AC11 CDC16 TPD52L2 DFFB HOXB8 ANK1 AOX1 CDC20 MELK ITSN1 CD63 IL16 IDH2 KRT4 GM2A DNAJB1 CUL4B ADRA1A NTRK2 TAF6 FLJ11292
ALOX5 EED ITCH YRDC TDRD3 CACNG1 CYP1A1 ASF1A AHR PSMD10
